CPC006 NCIH596 6H-sildenafil citrate-160.0
Homo sapiens, Enrichr library LINCS L1000 Chem Pert

Set type: genes differentially expressed after treatment with a drug or compound
Resource: https://clue.io/

Up-regulated or higher (73):
ABAT ABCC6 ABCC8 ABCE1 ACP1 AK2 AKIRIN2-AS1 ANKRA2 ANXA2P1 ANXA2P2 API5 ATAD2 ATP2A3 ATP8B2 BMP15 CALY CBFA2T2 CCR1 CD24 CDH17 CDK10 CLCNKB CLN5 COPS8 COPZ2
COQ6 CYP2E1 DENR DLGAP2 DTNA DYNC1LI2 EDNRA ERG28 FOXM1 GALR2 GSTK1 HSP90B1 IFT81 IGF2R IGHM ITPR1 JMJD7 KAZALD1 KCNA10 KCNA2 KCTD12 KLK13 KRT31 KRT8P12 LILRA2
LOC441601 MMP11 MTMR2 MVB12B NALF2 NDN NPAS1 NRCAM PDGFRL PLEKHH3 PLK1 POU3F2 PRDM5 PRPF18 PTPN2 SASH3 SSBP2 TNFRSF4 TRPM3 VPS26C XBP1 XK ZCCHC4

Down-regulated or lower (71):
ABCA5, ABCA6, ABCC5, ABHD2, ADCY2, ADM, ADSS2, ALDH6A1, ALX3, AQP7, ARHGEF16, ARSL, ARTN, ASB4, ATG9A, ATP6V0A1, ATP6V0C, B9D2, BAHCC1, BAHD1, BCL7A, BLOC1S1, C6orf62, C8A, CAPG,
CASP6, CCN1, CD33, CD81, CD84, CEBPE, CENPM, CGGBP1, CHP2, CNOT4, COL4A3, CRYGC, CTNND1, CYSLTR1, DDX5, DNAH3, DOCK9, EDDM3B, ENDOU, ERAP1, ERG, GABPA, GCAT, GOLGB1, HLA-DRA,
IPO9, ISL1, KDM5B, NPEPL1, PKLR, RAB11FIP2, REEP4, RENBP, RPA1, RREB1, SCRN1, SLC25A16, SLC2A6, TMEM230, UBE3C, ZNF783, ZNF79, ZNHIT2, ZNHIT6, ZSWIM1, ZWINT
